Organism: Homo sapiens
Source: CM4AI KOLF21J CRISPRi Gene Perturbation Atlas, Harmonizome

Up-regulated genes (226):
A3GALT2, AADACL3, ABCA6, ACTL10, AKR1C2, ALDH3A1, ALDH3B1, ALDH8A1, ALOX5AP, AMPD1, ANGPTL5, ANKRD62, AQP1, ARL14EPL, ARMCX5-GPRASP2, ARSF, BBS5, BEST2, BOD1L2, BOLA2, BORCS7, BRDT, BTC, BTNL2, C1QTNF8,
C22orf31, C2CD4B, C4BPA, C4orf33, CALML6, CAPS, CCDC112, CCDC154, CCDC87, CCDC9B, CCER2, CCL5, CCN3, CCN5, CCNO, CCR4, CD1A, CD38, CD3E, CDC42BPA, CFAP276, CFHR5, CHIA, CIAO2A, CIROZ,
CLEC18B, CLRN1, COLQ, COX7A1, CREBBP, CRYAA, CTAGE4, CTRC, CYB5R3, CYP27C1, DCLRE1A, DNAAF6, DNAJC22, DNM1, DRAXIN, DRP2, DSG3, DTNA, DUT, EIF2AK1, EOMES, EPB41L4A, EPB41L5, EVI2A, FBXO47,
FGFBP1, FMO2, FNDC9, FOXD1, FRZB, GALNT5, GEMIN8, GIGYF1, GJB4, GLOD5, GNA15, GOLM2, GPBAR1, GPR142, GRIN3B, GRXCR2, H2AC20, H2BC3, H2BW1, HCN2, HLA-DOB, HNRNPL, HPGDS, HTR1B, HTRA4,
IFNK, IFT20, IGF2, IL11, IL31RA, INSRR, IRF5, ISX, ITCH, ITGAE, KCNA5, KCNIP3, KCNK3, KCTD21, KIAA1755, KLHL24, KLRK1, KRT23, KRT27, LGI1, LIMS3, LRRC15, LRRC42, LTK, LY6S,
LYRM7, MARCHF7, MB, MEPE, METTL15, METTL21C, MINDY4B, MLC1, MMP13, MOS, MR1, MROH5, MRPS7, MS4A13, MUC13, MUC17, MYF6, MYOM2, NAA16, NADSYN1, NEUROD4, NHLRC1, NIPAL4, NOTUM, NPAP1,
NR2F2, NRROS, NSF, NXPE1, OAS3, OR1D2, OR6J1, OR8D4, OSTN, OTUD6A, PADI4, PAN3, PAQR3, PAX3, PCDHGA12, PCDHGA9, PDCD1LG2, PDE6C, PDILT, PLA2G4E, PLEKHG7, PLIN4, PMCH, PNLIPRP3, PNMA8C,
POLR2G, PON2, PPCDC, PRH2, PSD2, PTGER2, R3HDML, RAB7B, RBL2, RCC1, RETNLB, RNF17, RPE65, RSPO3, S100A1, SAMD5, SEMA5A, SERPINB3, SERTM2, SLC10A4, SLC10A5, SLC12A6, SLC15A4, SLC34A1, SLC35A2,
SLC52A1, SMAD4, SMG5, SMIM38, SPDYC, SQLE, STIL, SYCE3, TAF7L, TARM1, TEX101, TGM7, TLR1, TMEM101, TMEM52B, TMEM71, TMOD4, TRPV5, TTLL13, UFSP2, VAX2, VTN, WDR26, ZBTB37, ZFHX4,
ZNF615

Silenced gene: ZNF584
